Organism: Homo sapiens
Source: Enrichr library RummaGEO DrugPerturbations 2025
Set type: genes differentially expressed after treatment with a drug or compound
Resource: https://rummageo.com/

Up-regulated or higher (360):
ABHD4, ABTB2, ACBD3, ADAMTS1, ADRA2B, AKR1B10, AKR1C1, ALKBH8, ANGPTL4, ANKRD1, APPBP2, ARK2N, ASNS, ATF3, ATG14, ATP6V0A1, ATP6V0E1, ATP6V1B2, ATP6V1C1, ATP6V1D, ATP6V1G1, ATP6V1H, ATXN1L, BBC3, BCL11B,
BCL6, BHLHE40, BNIP3L, BRWD3, BSDC1, BTG1, C19orf38, C1orf198, C3orf38, C3orf52, C9orf72, CALCOCO2, CARD6, CASP4, CCDC12, CCDC28A, CCDC50, CCDC59, CCN2, CCNG2, CD55, CDC42SE1, CDKN2AIP, CEACAM20, CEBPB,
CFAP65, CHKA, CHMP5, CHORDC1, CIRSR, CLDND1, CLTC, CLTCL1, CMTM6, CNST, COQ10B, CPAMD8, CREBRF, CRIPT, CRY1, CSF3, CSGALNACT2, CSRNP1, CTNNA1, CUL3, CWC27, CXCL8, CYB5R1, CYLD, CYRIA,
DCTN4, DDAH1, DDIT3, DDIT4, DENND5A, DLGAP3, DNAJB4, DNAJB9, DPH3, DTL, DUSP12, DUSP5, DYRK1A, EAF1, EGR1, ELL2, ERN1, ERP44, ERRFI1, ETV3, F2RL2, FAM187A, FAM219A, FBXO30, FBXO32,
FBXO33, FCF1, FERMT2, FILIP1L, FLCN, FNIP1, FRG2C, FXR1, GABARAPL1, GABPA, GADD45A, GARIN1B, GARS1, GBE1, GBP2, GCLM, GDAP2, GLIPR1, GLS2, GMNN, GPATCH2L, GPN1, GPX3, GRAP, GSR,
GTF2H1, H1-2, H3-3B, HAPSTR1, HBP1, HERPUD1, HIBCH, HINT3, HKDC1, HMGCS1, HSPA4, HSPA9, HSPH1, IDI1, IER5, IGHMBP2, IGSF9B, IL10, IL15, IL24, IL6, ING4, INSIG1, INTS6, IPMK,
IRS2, JUN, KAT7, KCNN4, KDM7A, KHDC4, KIAA0753, KLHL24, KPNA4, KRT33B, LAMP1, LAMTOR3, LGALS8, LIN52, LONP1, MAFG, MAFK, MAGOHB, MAP1LC3B, MKRN1, MLLT11, MPIG6B, MRNIP, MRPL45, MSL2,
MT1E, MTERF1, MTMR14, MXD1, MYBPC1, MYO16, MYT1, NBR1, NCF2, NDRG1, NFE2L2, NGDN, NUAK1, NUFIP1, NXF1, OSBP, OSER1, OSTN, P4HA2, PADI1, PALLD, PAPOLA, PARD3, PAWR, PCNX4,
PCYT1A, PDLIM5, PDRG1, PEG10, PFKFB3, PGM3, PHF1, PICALM, PIGA, PLAA, PLEKHB2, PLEKHM3, PLIN2, PLK2, PNPLA8, PNRC1, POLR2C, PPP1R15B, PPP2CB, PPP6C, PRDX1, PRPF38A, PSG11, PSMC2, PSMC5,
PSMC6, PSMD12, PSMD13, PSMD2, PSME4, PXDC1, RAB2B, RAB5A, RAB7A, RAB8B, RASGRP3, RBBP5, RBM27, RBM7, RDH10, RHOB, RIOK3, RLF, RMND5A, RND3, RNF103, RNMT, ROS1, RPL30, RRAGC,
RSL24D1, RSRC2, RSRP1, SAR1A, SART3, SCML1, SCUBE1, SDE2, SEC14L1, SEC22B, SEC24A, SEC61B, SERINC1, SERPINB2, SERPINE2, SESN2, SGK1, SH3KBP1, SKIL, SLC25A25, SLC30A1, SLC38A1, SLC4A1AP, SLC8A2, SLU7,
SMIM38, SMU1, SNAP23, SNX29, SOD1, SPANXB1, SPANXN1, SPRING1, SPTY2D1, SRGN, SRP54, SRXN1, ST13, STAM, STK17B, STX3, STYK1, SUPT7L, SYF2, TAB2, TAF13, TAGLN, TAX1BP1, TBC1D15, TBC1D23,
TCN1, TDP2, TEX14, TEX50, TGIF1, THBS1, TLCD2, TMEM217B, TNFRSF8, TNPO1, TOB1, TOX4, TRAM1, TRIM16, TSC1, TSC22D2, TSLP, TUFT1, TXNRD1, UBE2D3, UBE2H, UBE4A, UBQLN1, UBR1, UBR3,
UGDH, UNC13C, USPL1, UVRAG, VASN, VCP, VPS26A, VPS4B, VRK3, VSIG2, WASHC2A, WASHC2C, WDR26, WDR47, YME1L1, YTHDC1, YTHDF1, YTHDF3, ZFAND5, ZFAND6, ZNF138, ZNF234, ZNF267, ZNF277, ZNF281,
ZNF394, ZNF410, ZNF571, ZNF586, ZNF79, ZNF804A, ZNF823, ZNF841, ZRANB1, ZRANB2

Down-regulated or lower (156):
KRI1, GPSM2, CDC25C, ARSJ, RXRA, SLC45A3, DEGS1, VIM, DARS2, PTTG1, MRPL57, SPPL2A, TYMS, AIMP2, MPG, MRPS16, PWP2, FUT8, CDCA4, CDC20, MICOS13, CAV1, SACK1D, INPP1, APH1A,
ASB13, PDIA4, CDCA3, NUDT19, IFIT1, SLC43A3, UCKL1, ABHD11, LRRC8D, P4HTM, TOR3A, ODF2, NOP56, SLC16A3, ADGRE5, WDR82, RPUSD1, TLE5, ERG28, MCM3, TMEM203, VAMP8, TUBB6, SAPCD2, MARCKSL1,
ZNF783, ITGA6, GUK1, HDGF, MMP14, GPHN, CAPN2, BCAT2, MRPS26, MRPL12, APBB1, HBEGF, ANAPC5, WDR77, UROS, TRMU, POC1A, PSMG3, ATP5MC3, ALAD, MYBL1, NRG1, DLGAP5, COL8A1, FAIM,
DTD1, JTB, PDSS1, LBR, LMBR1, IGFBP3, RNF135, FERMT1, RAB34, SIGMAR1, PKMYT1, PMS2, XXYLT1, KRT18, BIVM, SDC1, DAG1, ADCK2, VPS16, ARFRP1, IMPDH2, EPOP, FOXRED2, CDKN3, CDCA7,
ALDH1B1, NPPC, AURKA, FST, NCEH1, HRAS, UNG, YDJC, ICMT, CD302, GNB1L, PRSS23, C11orf68, PTX3, CCNB1, GANAB, DKK1, COMMD4, KIF2C, TBL2, ATIC, NEK9, MAPKAP1, CALM1, MBNL3,
SLC25A13, FMNL3, ACTR3B, PON2, TSTD1, ELOVL1, NFE2L3, LPAR1, NPM3, SLC29A2, DYNC2I2, TPX2, NELFB, RABEPK, CCDC80, HNRNPAB, PHLDA1, TMEM43, SEPHS1, WRNIP1, DBF4B, APRT, KIF15, POP5, TUBB,
DERA, UHRF1, CCND1, TXNDC5, PYCR3, HNRNPUL2

Set: GSE209533 0 V 1 DISULFIRAM HUMAN
Study: GSE209533
